# Bexarotene_SW 1271

Organism: Homo sapiens
Source: Harmonizome dataset Tahoe Therapeutics Tahoe 100M Perturbation Atlas
Set type: drug perturbation
Association: gene-drug perturbation associations by differential expression of gene following drug perturbation
Measurement: gene expression by RNA-seq

Bexarotene perturbation in SW 1271 cell line (Tahoe Therapeutics)

Increased expression (100):
HILPDA BIRC3 GOLGA4 ACSL3 TPX2 YBX3 WAC CHD1 SCD AKAP13 PNISR CWF19L2 ARIH1 SPAG9 RSRC2 SLC2A3 P4HA1 YBX1 ZNF292 CXCL8 FXR1 PABPC1 TAF1D ECT2 BIRC2
APLP2 HSP90AB1 SREK1 XPO1 WBP11 B2M PUM2 CENPF ATXN2 CKAP5 TMEM135 NUP58 RBM39 SDC4 DSCAM FAM13A GLS2 CUL3 TFG BCLAF1 RTN4 ASXL1 KMT2E NAMPT NKTR
FTH1 YAP1 ERC2 TOP2A NPM1 SRP54 PCBP2 MSN SETD5 RPS12 ASH1L PIAS1 UBR5 TMBIM6 CD44 RNF145 AHCTF1 UGCG ADM RPL3 TXNRD1 NAA35 RAD23B MKI67 HYCC1
PAPOLA DIAPH1 TRA2A RAB6A CCNL1 NCAPD2 SKIC3 SEPTIN2 PRKDC ACIN1 ACBD3 SET CANX ATP13A3 ARID4B HNRNPU PTPN12 SEC24A YWHAE KDM2A FOS MATR3 CKAP2 FMNL2 EEF1A1

Decreased expression (100):
- GAPDH (glyceraldehyde-3-phosphate dehydrogenase)
- TPT1 (tumor protein, translationally-controlled 1)
- AHNAK (AHNAK nucleoprotein)
- FNDC3B (fibronectin type III domain containing 3B)
- PLOD2 (procollagen-lysine,2-oxoglutarate 5-dioxygenase 2)
- TMSB10 (thymosin beta 10)
- MACF1 (microtubule actin crosslinking factor 1)
- ASPH (aspartate beta-hydroxylase)
- HMGA2 (high mobility group AT-hook 2)
- LPP (LIM domain containing preferred translocation partner in lipoma)
- TRIO (trio Rho guanine nucleotide exchange factor)
- PALM2AKAP2 (PALM2 and AKAP2 fusion)
- IGF2BP2 (insulin like growth factor 2 mRNA binding protein 2)
- DPYD (dihydropyrimidine dehydrogenase)
- INTS6 (integrator complex subunit 6)
- AGAP1 (ArfGAP with GTPase domain, ankyrin repeat and PH domain 1)
- DST (dystonin)
- RNF213 (ring finger protein 213)
- OSMR (oncostatin M receptor)
- CAVIN1 (caveolae associated protein 1)
- MTHFD1L (methylenetetrahydrofolate dehydrogenase (NADP+ dependent) 1 like)
- FMN1 (formin 1)
- IMMP2L (inner mitochondrial membrane peptidase subunit 2)
- LOC112694756 (uncharaterized LOC112694756)
- SH3KBP1 (SH3 domain containing kinase binding protein 1)
- SLC38A2 (solute carrier family 38 member 2)
- ZBTB20 (zinc finger and BTB domain containing 20)
- HSP90AA1 (heat shock protein 90 alpha family class A member 1)
- DDX5 (DEAD-box helicase 5)
- CLIP1 (CAP-Gly domain containing linker protein 1)
- NIBAN2 (niban apoptosis regulator 2)
- ITGA3 (integrin subunit alpha 3)
- AHNAK2 (AHNAK nucleoprotein 2)
- RPL35A (ribosomal protein L35a)
- SMAD3 (SMAD family member 3)
- ERRFI1 (ERBB receptor feedback inhibitor 1)
- ANKRD11 (ankyrin repeat domain 11)
- PRKCA (protein kinase C alpha)
- PMEPA1 (prostate transmembrane protein, androgen induced 1)
- ATG7 (autophagy related 7)
- SMYD3 (SET and MYND domain containing 3)
- MYOF (myoferlin)
- ATM (ATM serine/threonine kinase)
- SAMD4A (sterile alpha motif domain containing 4A)
- PHF3 (PHD finger protein 3)
- ERCC6L2 (ERCC excision repair 6 like 2)
- BICD1 (BICD cargo adaptor 1)
- ATG10 (autophagy related 10)
- SERPINE2 (serpin family E member 2)
- RAI14 (retinoic acid induced 14)
- ACER3 (alkaline ceramidase 3)
- HSP90B1 (heat shock protein 90 beta family member 1)
- BMPR2 (bone morphogenetic protein receptor type 2)
- GLCCI1 (glucocorticoid induced 1)
- DLGAP4 (DLG associated protein 4)
- TANC2 (tetratricopeptide repeat, ankyrin repeat and coiled-coil containing 2)
- PCED1B (PC-esterase domain containing 1B)
- BCAR3 (BCAR3 adaptor protein, NSP family member)
- RPLP2 (ribosomal protein lateral stalk subunit P2)
- SDCCAG8 (SHH signaling and ciliogenesis regulator SDCCAG8)
- TRIM56 (tripartite motif containing 56)
- GBE1 (1,4-alpha-glucan branching enzyme 1)
- FLNA (filamin A)
- AEBP2 (AE binding protein 2)
- ANGPTL4 (angiopoietin like 4)
- KCNMA1 (potassium calcium-activated channel subfamily M alpha 1)
- LRBA (LPS responsive beige-like anchor protein)
- SEMA4B (semaphorin 4B)
- PLEK2 (pleckstrin 2)
- PNRC1 (proline rich nuclear receptor coactivator 1)
- IGF2 (insulin like growth factor 2)
- APBB2 (amyloid beta precursor protein binding family B member 2)
- ANO6 (anoctamin 6)
- TM4SF1 (transmembrane 4 L six family member 1)
- RPL23 (ribosomal protein L23)
- BRIP1 (BRCA1 interacting DNA helicase 1)
- SUMF1 (sulfatase modifying factor 1)
- PRH1 (proline rich protein HaeIII subfamily 1)
- EGFR (epidermal growth factor receptor)
- UBB (ubiquitin B)
- HLA-C (major histocompatibility complex, class I, C)
- PRR16 (proline rich 16)
- NT5E (5'-nucleotidase ecto)
- PDE4D (phosphodiesterase 4D)
- ARPC2 (actin related protein 2/3 complex subunit 2)
- NEDD4L (NEDD4 like E3 ubiquitin protein ligase)
- TBL1X (transducin beta like 1 X-linked)
- CMIP (c-Maf inducing protein)
- RIN2 (Ras and Rab interactor 2)
- NDRG1 (N-myc downstream regulated 1)
- UGGT2 (UDP-glucose glycoprotein glucosyltransferase 2)
- MDGA2 (MAM domain containing glycosylphosphatidylinositol anchor 2)
- ZMYND8 (zinc finger MYND-type containing 8)
- YWHAB (tyrosine 3-monooxygenase/tryptophan 5-monooxygenase activation protein beta)
- FRMD6 (FERM domain containing 6)
- FBXL7 (F-box and leucine rich repeat protein 7)
- GPATCH8 (G-patch domain containing 8)
- GNB1 (G protein subunit beta 1)
- SEMA3A (semaphorin 3A)
- BTN3A3 (butyrophilin subfamily 3 member A3)
